Organism: Homo sapiens
Source: Enrichr library LINCS L1000 Chem Pert Consensus Sigs
Set type: genes differentially expressed after treatment with a drug or compound
Resource: https://maayanlab.cloud/sigcom-lincs/#/Download

Up-regulated or higher (246):
ABCB6 ABCG2 ABHD6 ACAT2 ACBD3 ADH1C ADIRF ADM AHNAK AK4 AKR1B10 AKR1C1 AKR1C3 ALDH3A1 ALDH8A1 ANGPTL2 ANXA6 AOC1 APOBEC3G APOH AQP1 AQP3 AQP9 ASS1 BATF3
BBOX1 BCHE BEX1 BHMT BHMT2 CA12 CACNA1A CALML3 CASP10 CAV1 CBR3 CCL13 CCL8 CD86 CD93 CDKN1B CEACAM1 CGA CHRDL1 CLEC2B CLEC3B CLTB CNOT9 COBLL1 COL3A1
COL6A3 CP CPE CPS1 CRABP1 CRABP2 CRK CRYAB CRYBG1 CXCL12 CXCL14 CYP26B1 DBI DCLK1 DDX3Y DEFB1 DEGS1 DERA DNASE1L3 ECHDC3 EHHADH EIF1AY ENPEP EPS8 ESR1
FABP5 FABP7 FGF13 FHL1 FLT1 FOLR1 FRZB FXYD2 G0S2 GALNT14 GATM GC GHR GLYAT GNAL GNG11 GPX3 GRAMD4 GSTA1 GUCY1A1 HLF HMG20B HMGN3 HOPX HOXC10
HSD11B1 HTATIP2 IFI16 IFI44 IFI44L IFIT1 IFIT2 IFIT3 IGF2BP3 IGFBP5 IL1RN IL6R IRAK3 IRF7 IRX5 ITPRID2 IVNS1ABP JPT1 KCNJ16 KDM5D KHK KIF5C KLK13 KMO KRT14
KYNU L1CAM LGALS3 LPCAT1 LPL LSM5 LY96 MAFB MCAM MCTP1 MDFIC MEOX1 MFSD12 MGP MREG MRPL17 MRPS16 MS4A4A MT1E MT1F MT1G MT1H MT1HL1 MT1X MT2A
NEFH NELL2 NETO2 NFKBIB NHERF1 NOVA1 NPTX2 NPY1R NR2F2 NR3C1 NRN1 NTRK2 NTS NUP93 NVL OAS1 OLFM1 OSBPL1A PBLD PCNA PCOLCE2 PDZK1 PDZK1IP1 PELI1 PFKP
PIP PLIN1 PLIN2 PLN PLVAP PON3 POSTN PPP1R1A PTEN RAB27A RBBP8 RBKS RBM34 RBM47 RBP4 RBPMS RGL1 RGS5 RNF128 RNF167 RNF4 RPS4Y1 RRAS2 S100A7 SALL1
SALL2 SAMSN1 SCG2 SCGB1D2 SCGB2A2 SGK1 SHMT1 SLC16A1 SLC16A4 SLC17A3 SLC35G2 SLC39A6 SLC43A3 SNX10 SORBS1 SOWAHC SPARCL1 SPINK1 SPINK2 SPINK5 STC1 SUV39H1 SYT1 TBC1D9 TEX30
TFF1 TFPI TGFBR3 TLR3 TM4SF1 TMEM176A TMEM176B TMEM45A TNFAIP6 TNFRSF11B TPBG TRIP6 TSPAN4 TSPAN7 TTC39A TUBB2A TXNDC9 UBE2C UGT2A3 UGT2B28 UPB1

Down-regulated or lower (247):
DEPTOR, CDS1, AMIGO2, GREM1, DVL3, SERINC5, ATP2C2, LTBP2, PIP5K1B, LEF1, ADD3, COMT, INHBA, BCL7A, PLEKHS1, ITGA6, PSMD2, CPD, PRSS21, CCN4, DLD, BCAT1, LGR5, PKIG, GOLGA8A,
DDIT4, CNN3, MYH10, FBN2, AGR2, EYA2, RCBTB1, FOXO1, NUAK1, SORL1, MARCKSL1, RBP1, CCNB1, CCN1, SLIT2, RUBCNL, MAGEA4, SLC44A4, C3, CD9, TSC22D1, SEMA3C, EGR1, GATA6, ABL1,
NLRP2, LIPG, FEZ1, SPRY4, PLPP2, PFKM, KRT7, PLXNB1, PRKAR2B, LOXL2, OTULINL, SIK1, EMX2, AQP4, PDGFRA, THBS1, IFT81, CORO2B, AZIN1, SNTB1, TMC5, CLDN10, PLAT, ZDHHC6, TBL1XR1,
S100A12, MPPED2, REXO2, TCTA, MYH9, COL4A5, MOXD1, CAPNS1, NIPSNAP2, LBH, COL11A1, SH3GLB2, CLDN4, FCN1, ALAD, ANOS1, MTCL1, AFF1, EMILIN1, HSPG2, APOC1, GADD45A, SMC1A, PUF60, SLC39A4,
SPOCK1, SOX9, UPK1B, GNAS, ADAMTS1, TMPRSS2, NT5DC2, OLFM4, PLAU, FOXG1, SQLE, TBC1D4, MLXIP, EFR3A, CTSB, PRKCQ, SLC19A2, S100P, GPD1L, LDHB, PLEK2, MB, FNDC3B, PKIA, ALCAM,
FOXO4, EPCAM, GRWD1, TNFSF10, VPS28, FAM171A1, TNFSF4, VEGFA, DLC1, LAPTM4B, GCNT1, EEIG1, EFNB2, NFATC3, DLG1, TNNT1, DLX5, S100A8, MICU2, LRP4, CAMK2N1, IL1A, FADS2, PRKCA, CHPT1,
ZNF331, BTG2, LAMC2, APLP2, ANXA3, DLK1, KLHL24, RSRP1, HIVEP1, ADAM10, DOCK9, ALDH1A3, VCAM1, IRS2, PIK3R1, PLXNA1, ZSCAN18, AUTS2, CCL2, SRPK2, STAP1, TJP2, ENC1, MYO1D, AZU1,
MYBPC1, TNFAIP3, SLC12A2, IL32, LCN2, SDCBP, SERPINA5, FZD6, ST6GALNAC5, PLEKHB1, LRIG1, POLR1D, RELB, LZTFL1, GALNT10, AK1, EPHB2, TFRC, ZDHHC17, VIM, FOXJ1, SSBP2, CLDN3, ACTL6A, CEMIP,
MFAP2, ID4, PCMTD2, PLLP, PRAME, RALGPS1, CD4, BTBD3, TBX3, TGFBI, FUCA1, XPNPEP1, CSF2RB, CCN2, HSPB7, CFTR, TCL1A, GNA11, TNIP1, RNASE2, EFEMP1, SLC48A1, PGD, GTPBP8, FGF9,
MSLN, ZBBX, FAM3C, MMP9, SLC35F2, DACT1, MAGEA6, TPPP3, IGFBP2, TNIK, VGLL4, JUNB, RHOBTB3, HMGCS1, INSIG1, TMEM231, MTUS1, CHST11, VEGFC, TNNC2, ASNS, SLC7A11

Gene set: Levopropoxyphene
